P2RY6 knockdown 96h HEPG2
Homo sapiens, Enrichr library L1000 Kinase and GPCR Perturbations

Set type: genes differentially expressed after knockdown, knockout, mutation or overexpression of the named gene
Resource: https://clue.io/

Up-regulated or higher (300):
GH2 ITPKA SNRPA MRPL16 NPHS1 CER1 ADGRB1 KCNH4 DYNC1LI2 PRKN RNF2 LOC100294145 TRPC3 SSTR5 GRK1 CYP1A1 PLA2G2D LILRP2 RAB27A DUT ZNF236 PACC1 BRD9 NSDHL RAD50
VIPR1 BZW2 GMEB1 ZNF391 SCO2 PTMS ZIC4 RREB1 DCAKD KISS1 TNR MAD2L1BP SEC31A DCHS2 IL3RA ABCB11 ANKRD26 TRIM3 ERN1 SLC7A4 KIAA0513 GEMIN7 ZNF135 TNS4 PLA2G2E
AATF FAIM2 BBS4 MED13L GABRR1 ARMH3 CADM3 RPL15 NAT2 DCLRE1A AFF2 MANBA ZNF862 RPL7A TBCD URGCP KIAA0408 CT55 RASSF4 ADGRG3 MYH14 ARB2A CHKA COQ8B POGZ
MLL4 TMOD2 C8A RRAD YPEL1 ABCC8 ALOX15 C1orf159 MASP2 PKD1 RNF40 ZIM2 DLGAP1 ATF5 BET1L SMC3 PANK4 MAPK8IP3 RRN3P1 POU5F1P4 CRYBA1 FZD9 GPR157 ANAPC2 MTMR8
BIRC3 HOXD12 ABCD1 VAX2 PDCD1 MCCC2 GRIA4 CYRIB TACR1 QTMAN SOCS1 FGF8 CCDC30 SMYD5 GUCY2D CYP7B1 ADRB1 AGAP2 QTGAL AAK1 CDC42BPB ARHGAP4 ATF3 NPR3 EPB41L5
AP5Z1 MICAL3 ADAM22 RBFOX1 NELFE POFUT2 THTPA ZNF516 FOXD3 HNRNPU RPH3A PPIAL4A TNFRSF14 CDH20 TTLL5 ICOS GFER NAG18 CORT GOLGA1 ATP2B3 TPPP NXF2 ARNT2 NPPB
SHTN1 TFG APOL3 SLC25A21 SP2 ATAT1 GTF2E2 PKIG ACOT13 EPS15L1 ACTB FAM215A ZNF79 JPH3 WSCD2 BTNL3 GNB1L C14ORF56 GFOD3P RPL3L CFAP45 FSTL4 PFKFB2 DERL2 F9
MC5R CPEB3 PCDHGA9 TAF15 P2RX6 ABCG1 ZNF771 MUSK LINC00342 ENTPD2 SULT1B1 RING1 TACC3 CBX2 LPIN1 CPOX STATH MOCS3 BRS3 CFAP410 CNR2 LDLR FTSJ3 CR1 DHODH
MC3R BIN3-IT1 RFC4 TTLL1 SHBG FBXO4 LYRM9 SEMA6A CASP8 LAMTOR5 PLIN2 RABGAP1L ELOVL5 SLC23A2 GUCA2A GALR1 ERICH1 CDX2 AKAP5 CCDC33 LOC100287590 GPR45 FBXW4P1 GREB1L DEXI
CCT8L2 FAM106A DNTT ART4 RBM17 NEK11 KLK14 PCDH11X ACOT11 ZNF749 IFNA2 LOC647070 IFNGR1 ETV2 SQSTM1 VPS9D1 DET1 ABHD18 ICE1 DRD4 ZNF440 CAPN10 TRAPPC4 MRPL48 HESX1
OR1F2P PPP2CA KRT33B RAD51B CNTNAP3B MYL5 OR3A2 GPR52 EEF2KMT THRA SIGLEC5 ALDOAP2 ADGRB3 TWIST1 KLHL4 CFLAR CAMP DPH5 MAP3K10 RGR SCAPER HSPA12A WTAP ZNF562 CHRNE
GTPBP1 PLCB2 KANSL2 SV2B H1-2 URB1 SIAH1 NUP54 MAPK8IP1 RGS11 RIMS2 SARS2 ZNF44 PPP1CB TFIP11 WRN NOTCH1 TMEM94 DMRT1 MAP3K11 FBXO2 THAP3 L3MBTL1 NRDE2 IL16

Down-regulated or lower (300):
ABRAXAS2, ACVR1, ADCK2, ADGB, ADGRV1, ALOX12, ALPI, ANGEL2, ANKS1B, ANXA4, AOC3, APAF1, API5, APOBEC1, ARHGAP11A, ARHGEF11, ARK2N, ARMC7, ARSA, ATG4B, ATG7, ATP2A2, ATP6V0D1, ATP7A, ATXN7,
B3GNT3, B4GALT2, BAZ2B, BORCS8, BRCC3, BTD, CACNA2D3, CAMKK2, CAND1, CASS4, CBL, CCDC82, CCDC91, CCNT2, CCT8, CD164, CD72, CDC27, CDC42EP2, CDK13, CDK18, CDKL2, CDKN2B, CELSR2, CHRNB3,
CIAPIN1, CLTB, CMKLR1, COIL, COL16A1, COL8A1, COMMD9, COX11, CPNE7, CRNKL1, CSN1S1, CSTF1, CTAGE1, CTDSPL, CYLC1, CYP2U1, DIAPH2-AS1, DIXDC1, DKFZP434C153, DNAJC22, DNAJC8, DNAJC9, DRICH1, DYM, E2F5,
ECM2, EIF5A2, ELAVL3, ELF3, EPB41L1, EREG, EXOSC2, FAM186A, FASLG, FBXL2, FBXO24, FCGR1A, FEM1B, FGF3, FGF4, FLII, FNDC8, FSHR, GALK1, GALNT14, GARNL3, GART, GDF15, GP1BB, GPD2,
H2BC11, H3-3B, H4C6, HAND1, HCRT, HHIPL2, HIC1, HLA-DMA, HMGN1, HNF1B, HNRNPUL2, HRH4, HS3ST3B1, HSD17B14, HTR2A, IDI2-AS1, IFNA1, IGF1, IGHV5-78, IKBKB, IL22RA1, INCENP, IRAK1, ITGB1, ITPKB,
ITSN2, IZUMO4, KANSL1L, KDM3B, KDM4D, KIF18A, KLF12, KLRA1P, KPNA1, KPNA6, KREMEN2, KRT37, KRTAP4-7, LALBA, LATS1, LCE2B, LILRA1, LIMK1, LINC00837, LIPG, LNPEP, LOC100505960, LOC100507164, LOC79999, LRRC8E,
MAPK13, MAPKAP1, MBD3, MBL1P, MCM3AP, MED4, MED8, METTL2B, MFN1, MGST2, MIA2, MISP, MKLN1, MORC1, MPIG6B, MSH3, MTMR14, MTMR7, MTRR, MYOD1, NAA16, NCAPG2, NCBP1, NET1, NEU2,
NGRN, NOS2, NSUN7, NUBP2, NUFIP1, NUP188, NUP62CL, OR1A2, OR2B6, OR2J2, OR6A2, OR7E36P, ORC5, PAPOLB, PAPOLG, PARPBP, PAX5, PCDH7, PCF11, PCYT1A, PDE3A, PGK2, PHB2, PHTF2, PICALM,
PIGQ, PILRB, PIP5K1B, PIWIL1, PLA2R1, PLCH1, PLPP2, PLXNA1, POGK, POU4F2, PPA2, PPDPF, PRICKLE3, PRKAB1, PRKAG1, PRKRA, PSMD2, PTPN18, PTPRJ, QPCTL, RARS2, RBM23, RCAN3, RCL1, REC8,
RINT1, RNF167, RNGTT, ROBO4, ROM1, ROR2, RPL21, RPS14, SART3, SDK2, SENP3, SETBP1, SHOX2, SIGLEC8, SKAP2, SLC19A4P, SLC25A40, SLC2A5, SLC6A5, SLC8B1, SLC9A6, SMC2, SMIM2, SMPDL3B, SOCS7,
SOS2, SPRYD7, SPTLC1, STMN1, STOML2, SUOX, SYCP2, TCF3, TEX2, TGFBR1, TIAM2, TIMM17B, TJP1, TLK2, TMED2, TMEM100, TMEM242, TMPO, TMPRSS11D, TNFRSF10D, TNFSF12, TOR1A, TPGS2, TPI1, TPM2,
TRAPPC14, TRIM17, TUBA1A, TUBB1, TUBD1, TYRO3, UBA6, UBE2E3, UFSP2, UGGT1, UGGT2, VEGFB, WDR77, WFDC2, XIAP, XYLB, ZBTB7B, ZFP36L1, ZMYM4, ZNF157, ZNF208, ZNF358, ZNF384, ZNF484, ZNF81
